Gene set: Tead Inhibition Human Keratinocytes GSE136876 1
Species: Homo sapiens
Database: Enrichr library RNAseq Automatic GEO Signatures Human
Study: GSE136876
Set type: genes differentially expressed between conditions of a GEO RNA-seq study

Up-regulated or higher (250):
AC004231.7, ACD, ACTN1, ADAMTS1, ADAMTS6, AGAP3, AIF1L, ALPL, AMOTL2, AOX1, AP2S1, APLN, ARAF, AREG, ARHGAP23, ARHGAP8, ARHGEF17, ARK2C, ARL2, ARTN, AURKAIP1, AXL, BOK, BRD3, BUD23,
C11orf68, C19orf48P, CARM1, CBX6, CBX8, CCDC85C, CCN1, CCN2, CCND2, CCNJL, CCNO, CD163L1, CDK16, CFAP251, CFAP57, CH507-9B2.5, CHLSN, CHMP4C, CIAO2B, CMIP, CNRIP1, COL8A1, COL9A2, COPS6, COPS7A,
COPS7B, CPSF4, CRIM1, CYGB, CYP2U1, CYTH3, DAP, DDA1, DGKD, DLC1, DLG1, DLL1, DOK1, DPH7, DUSP14, DXO, E2F4, EDN1, EEF2KMT, EHD4, ELOVL7, EPHA2, EPOP, ERCC2, ETS1,
EXOSC5, F3, FAM24B, FAM86DP, FASTKD4, FAT4, FBRSL1, FBXL18, FGF1, FGFRL1, FJX1, FLII, FLNC, FOXQ1, FSTL1, GADD45A, GADD45B, GAS6, GATA3, GJA5, GLCCI1, GOLGA2P5, GPR176, GPT2, GRAMD2B,
GREB1L, GRK2, GTPBP1, HAS2, HDAC7, HEATR6, HK2, HYI, IFITM2, IL12RB2, IL1A, IL1B, IL33R, ITPK1, JADE2, JDP2, JPH1, KATNB1, KAZN, KLHL29, LAMTOR1, LDLR, LOX, LPAR1, LRIG1,
LRP5, LRRK1, LTAP1, LY6K, MAML2, MAN2A2, MAP6, MAPKAPK2, MAPKAPK5, MARCHF4, MARS2, MBD1, MEF2D, MEPCE, MFAP5, MLST8, MOGS, MOK, MPV17L2, MRPL10, MRPL2, MRPL4, MRPS2, MT2A, MYEF2,
MYEOV, MYO1D, NCF2, NLE1, NLK, NLRP10, NOAZFP, NPDC1, NPRL2, NPRL3, NR2C2AP, NTMT1, PAK4, PCDH7, PCSK6, PDCD2L, PDLIM2, PEX5L, PGP, PHC2, PIM1, PLAT, PLCXD2, PLOD2, PORCN,
PREX1, PRMT5, PRMT6, PROSER2, PSEN2, PTGS2, PVR, RAB28, RASSF7, RBMS2, RFLNA, RNASE7, RNF167, RP11-216M21.1, RP11-343C2.11, RP11-564D11.3, RP3-461F17.3, RSAD1, RUSC2, SACK1A, SCARB1, SENP3, SERPINB2, SGK1, SH2D5,
SH3BGRL2, SHROOM3, SIGIRR, SIMC1, SIPA1L3, SLC11A2, SLC25A11, SLC35F3, SLC3A2, SLC41A1, SLC4A4, SLC7A2, SLC7A5, SNU13, SOX6, SSH1, STOML2, STRA13, SYBU, SYDE1, SYTL3, TACC1, TAF6, TCF7L1, THEM6,
THOC3, TIGD2, TJAP1, TMEM139, TMEM200A, TMEM40, TNFSF15, TOMM34, TRABD, TRAPPC4, TSPYL4, TUBB6, UCK2, UGCG, VGLL1, WNT5B, WTIP, YDJC, ZBTB18, ZBTB45, ZMIZ2, ZNF410, ZNF48, ZNF598, ZNF628

Down-regulated or lower (250):
ABCA1, ABCC5, ABCD3, ABITRAM, ACER2, ACOX1, ADGRF4, ADGRG1, AP5M1, ARHGAP5, ARHGEF19, ARID4A, ARL4C, ARSI, ASH1L, ATOSB, ATP11C, ATP7A, ATRX, B3GNT5, B4GALT1, BAZ2B, BBX, BDKRB2, BLOC1S2,
BLTP1, BMAL1, BMP2K, BMPR2, BPTF, C10orf55, C1orf74, C3orf52, CALML3, CARD6, CCNG1, CD109, CDC42BPG, CDS2, CHD2, CHD9, CHIC1, CHST15, CHST6, COL5A3, CPEB2, CREG2, CROCC, CSNK1G1, CTTNBP2,
CYP27C1, DCBLD1, DCP2, DCPH1, DCUN1D1, DDI2, DENND4C, DIP2B, DMXL2, DNAI3, DNER, DTX4, DYRK3, DYSF, EFNA1, EFNB2, ELF1, ENAH, ENTPD7, EOGT, FAABTP, FAM20C, FAM227B, FAS, FAT2,
FBXW7, FERMT1, FHOD3, FLRT2, FMNL3, FNIP1, FRK, GALNT5, GALNT7, GBP6, GDNF, GLB1L, GMFB, GNA13, GNE, GNG2, GPAT4, GPR68, HDAC1, HELZ, HES1, HYCC1, IDH1, IFNAR1, IGSF3,
IRAK3, ITGB8, JARID2, KCNJ15, KCNK6, KCTD1, KDM1A, KDM5A, KIAA0232, KIAA1217, KIDINS220, KIF13A, KIF1B, KITLG, KLHL4, LAMTOR3, LGR6, LNX2, LRIG3, LRRK2, MAN1A1, MAP3K2, MARVELD2, MBOAT2, MDFIC,
MDGA1, MDM2, MFSD2A, MIER1, MMP9, MN1, MOB3C, MSC, MTMR9, MYOM3, NBPF10, NCOA1, NCOA3, NEFL, NEFM, NET1, NOTCH1, NPEPPS, NPL, NRIP1, NXPE3, P4HA3, PANK1, PBX1, PCDHAC1,
PCDHGC5, PCYOX1, PCYT1A, PDE7A, PFKFB4, PGM2L1, PIK3R1, PIK3R3, PINLYP, PLAU, PLCD4, PLEKHA2, PLEKHO2, POF1B, POLH, PPARGC1B, PRICKLE2, PRR14L, PTPN4, RAB27B, RAB8B, RALB, RAP2A, RAP2B, RAPGEF5,
RASSF8, RCBTB2, REL, RESF1, RFX5, RFX7, RGS12, RNF19B, ROS1, RYBP, SECISBP2L, SEMA3C, SERPINB5, SESN1, SFXN5, SHISAL1, SHROOM2, SLC26A2, SLC35D1, SLC38A9, SLC39A6, SLC43A2, SLC44A1, SLC44A5, SLITRK6,
SLK, SMURF1, SNAI2, SNX4, SPRED1, SRC, STK17A, STON2, STRIP2, STXBP3, STXBP5, SULF2, SWAP70, SYPL1, SYT14, TAB3, TFCP2L1, TIGAR, TM9SF2, TMTC3, TNKS2, TNRC6B, TP53INP1, TPRXL, TRIB2,
TRIM16, TRIM16L, TRPV3, TTC28, TULP4, UBA6, UBE2Q2, UBXN2A, UCN2, VAV2, VPS13C, VPS4B, WDR47, WNT5A, WWTR1, ZBTB8A, ZC3H12C, ZFTA, ZNF267, ZNF292, ZNF487, ZNF616, ZNF654, ZNF81, ZSCAN31
